Organism: Homo sapiens
Source: Harmonizome dataset Tahoe Therapeutics Tahoe 100M Perturbation Atlas
Set type: drug perturbation
Association: gene-drug perturbation associations by differential expression of gene following drug perturbation
Measurement: gene expression by RNA-seq

Increased expression (100):
LMO7, CD55, AHNAK, CD44, PGK1, TRIO, MYOF, FOXO1, TMSB4X, MTSS1, ARL6IP1, CUL4B, PDLIM5, MYH9, LDHA, H1-0, PALM2AKAP2, RBM39, LRRFIP1, HERC4, FLNB, ATP1B1, VCL, ASPH, TIMP3,
CANX, ANLN, EMP1, RAI14, PHLDB2, EXT1, MACF1, SLC5A3, ST3GAL6, JMJD1C, CTNND1, NRIP1, OSMR, AOPEP, ITGA2, NCOA3, RASAL2, AKAP13, ARFGEF2, NAB1, APP, SOD2, OGA, HSPA5, YBX3,
RAB10, ABL2, DIAPH1, SLC45A4, GNAI3, UBC, ITCH, RALY, HLA-E, COPA, NEK7, SQLE, CTNNA1, GNB1, IQGAP1, ITGA3, COPB1, HDLBP, ANXA2, INTS6, PICALM, MBNL1, TPT1, DUSP6, PDE4D,
SMAD3, STAU1, PSD3, SERINC3, NRG1, SEPTIN9, ENO1, ANKRD33B, PTK2, FNIP1, KTN1, ITSN1, EPB41L1, NAMPT, NDRG1, MINDY2, CAP1, BMAL2, ANKRD10, RAD21, BCAR3, NPM1, STK4, WASF2, NAP1L1

Decreased expression (100):
- POTEF (POTE ankyrin domain family member F)
- HSPG2 (heparan sulfate proteoglycan 2)
- TMSB10 (thymosin beta 10)
- SLCO4A1 (solute carrier organic anion transporter family member 4A1)
- LAMA5 (laminin subunit alpha 5)
- SH3BGRL3 (SH3 domain binding glutamate rich protein like 3)
- IFITM3 (interferon induced transmembrane protein 3)
- S100A2 (S100 calcium binding protein A2)
- TGM2 (transglutaminase 2)
- PFN1 (profilin 1)
- PHLDA1 (pleckstrin homology like domain family A member 1)
- HMGA1 (high mobility group AT-hook 1)
- GNAS (GNAS complex locus)
- RPS19 (ribosomal protein S19)
- CYB5R3 (cytochrome b5 reductase 3)
- RPLP1 (ribosomal protein lateral stalk subunit P1)
- HSD17B2 (hydroxysteroid 17-beta dehydrogenase 2)
- MEF2A (myocyte enhancer factor 2A)
- MT2A (metallothionein 2A)
- RPS27 (ribosomal protein S27)
- SERPINE1 (serpin family E member 1)
- PCDH1 (protocadherin 1)
- P4HB (prolyl 4-hydroxylase subunit beta)
- MUC5AC (mucin 5AC, oligomeric mucus/gel-forming)
- SHC1 (SHC adaptor protein 1)
- RPS2 (ribosomal protein S2)
- GUK1 (guanylate kinase 1)
- IL1RAPL1 (interleukin 1 receptor accessory protein like 1)
- PCBP2 (poly(rC) binding protein 2)
- RPL28 (ribosomal protein L28)
- SEC61G (SEC61 translocon subunit gamma)
- TINAGL1 (tubulointerstitial nephritis antigen like 1)
- RPL37A (ribosomal protein L37a)
- RPS12 (ribosomal protein S12)
- PSMA7 (proteasome 20S subunit alpha 7)
- HSP90AA1 (heat shock protein 90 alpha family class A member 1)
- RPL35 (ribosomal protein L35)
- S100A9 (S100 calcium binding protein A9)
- PPDPF (pancreatic progenitor cell differentiation and proliferation factor)
- LRRC8A (leucine rich repeat containing 8 VRAC subunit A)
- ZMIZ2 (zinc finger MIZ-type containing 2)
- FOSL1 (FOS like 1, AP-1 transcription factor subunit)
- FUT8 (fucosyltransferase 8)
- RPS21 (ribosomal protein S21)
- MIDEAS (mitotic deacetylase associated SANT domain protein)
- POLR2A (RNA polymerase II subunit A)
- TAGLN2 (transgelin 2)
- HERC3 (HECT and RLD domain containing E3 ubiquitin protein ligase 3)
- PTPRJ (protein tyrosine phosphatase receptor type J)
- RPL36 (ribosomal protein L36)
- SERTAD2 (SERTA domain containing 2)
- ISG15 (ISG15 ubiquitin like modifier)
- DSTN (destrin, actin depolymerizing factor)
- FTL (ferritin light chain)
- RPS17 (ribosomal protein S17)
- ZNF292 (zinc finger protein 292)
- FBXO42 (F-box protein 42)
- SPINK5 (serine peptidase inhibitor Kazal type 5)
- RPL5 (ribosomal protein L5)
- IFI44L (interferon induced protein 44 like)
- HDGF (heparin binding growth factor)
- SLC7A5 (solute carrier family 7 member 5)
- PTMA (prothymosin alpha)
- DPM1 (dolichyl-phosphate mannosyltransferase subunit 1, catalytic)
- MIER1 (MIER1 transcriptional regulator)
- GPRC5A (G protein-coupled receptor class C group 5 member A)
- RNF24 (ring finger protein 24)
- CDK2AP2 (cyclin dependent kinase 2 associated protein 2)
- TP73 (tumor protein p73)
- EIF5B (eukaryotic translation initiation factor 5B)
- GATA6 (GATA binding protein 6)
- RPLP2 (ribosomal protein lateral stalk subunit P2)
- SDHA (succinate dehydrogenase complex flavoprotein subunit A)
- BSG (basigin (Ok blood group))
- ANKRD11 (ankyrin repeat domain 11)
- TBC1D2 (TBC1 domain family member 2)
- RPL18 (ribosomal protein L18)
- MAP1LC3B (microtubule associated protein 1 light chain 3 beta)
- RPS20 (ribosomal protein S20)
- SPATS2L (spermatogenesis associated serine rich 2 like)
- VPS72 (vacuolar protein sorting 72 homolog)
- RPS6 (ribosomal protein S6)
- GARS1 (glycyl-tRNA synthetase 1)
- RPS14 (ribosomal protein S14)
- NECTIN1 (nectin cell adhesion molecule 1)
- SLC2A1 (solute carrier family 2 member 1)
- CDCP1 (CUB domain containing protein 1)
- RNASEH2A (ribonuclease H2 subunit A)
- RPL27 (ribosomal protein L27)
- CYBA (cytochrome b-245 alpha chain)
- EEF2 (eukaryotic translation elongation factor 2)
- EHD4 (EH domain containing 4)
- RPL35A (ribosomal protein L35a)
- RPS29 (ribosomal protein S29)
- SAMHD1 (SAM and HD domain containing deoxynucleoside triphosphate triphosphohydrolase 1)
- SMC4 (structural maintenance of chromosomes 4)
- PKM (pyruvate kinase M1/2)
- RPL9 (ribosomal protein L9)
- TIMP2 (TIMP metallopeptidase inhibitor 2)
- MEF2D (myocyte enhancer factor 2D)

Gene list: Clopidogrel_Hs 766T
Clopidogrel perturbation in Hs 766T cell line (Tahoe Therapeutics)
